Gene list: Trypanosoma cruzi_mouse_skin_GSE13522_microbe:252
Species: Mus musculus
Database: Enrichr library Microbe Perturbations from GEO
Study: GSE13522
Set type: genes differentially expressed after infection
Resource: http://www.ncbi.nlm.nih.gov/geo/

Up-regulated or higher (275):
Kplce, 3000002C10Rik, 5430421N21RIK, Aamp, Acta1, Actg1, Actn3, Actn4, Adipoq, Aldoa, Alox12e, Ampd1, Anapc5, Aplp2, Apoe, Aqp1, Arf1, Arhgdia, Asprv1, Atp1b3, Atp2a1, Atp5f1b, Atp5f1d, Bcat2, Bsg,
C1qa, C3, C4b, Ca3, Calm2, Calr, Capns1, Capzb, Casq1, Ccdc80, Cd36, Cd74, Cd82, Cd9, Cdsn, Cebpa, Cfd, Chchd2, Chit1, Cidec, Ckm, Clca2, Cnfn, Coxfa4, Crct1,
Crip1, Crip2, Csde1, Csn2, Csrp1, Ctsd, Ddb1, Defb6, Des, Dgat2, Dmkn, Dsg1a, Dsp, Eef1a1, Eef1a2, Eef2, Efemp1, Eif3b, Eif4a1, Eif4a2, Eif4g1, Eif5a, Elovl1, Elovl5, Emp2,
Eno1b, Eno3, Epcam, Ephb6, Evpl, Fabp4, Fcgbp, Fn1, Ftl1, Fxyd3, Gabarap, Gapdh, Gdpd3, Gjb2, Krtap6-7, Krtap6-3, Krtap9-20, Gm12481, Ccl27al, Gm16374, Gm2897, Gm3373, Gm4076, Gm5526, Gm5805,
Gm6756, Gm8267, Gnb2, Gprc5d, Gpx3, Gpx4, Gsn, H19, H2-L, H2-Q6, H2-Q7, H2bc13, Hba-a2, Hbb-b1, Hp, Hsp90ab1, Hspb1, Ifitm6, Igfbp3, Igfbp4, Igfbp5, Iqgap1, Itpr3, Ivns1abp, Jup,
Klk7, Krt10, Krt14, Krt17, Krt25, Krt26, Krt27, Krt31, Krt33a, Krt33b, Krt34, Krt5, Krt71, Krt72, Krt73, Krt77, Krt81, Krt85, Krt86, Krtap1-5, Krtap11-1, Krtap13-1, Krtap14, Krtap15-1, Krtap16-1,
KRTAP16-6, Krtap19-3, Krtap19-5, Krtap19-9b, Krtap2-4, Krtap22-2, Krtap4-1, Krtap4-16, Krtap4-6, Krtap4-7, Krtap6-1, Krtap6-5, Krtap8-1, Krtap9-1, Krtap9-3, Krtdap, Lad1, Laptm4a, Lce1a2, Lce1b, Lgals1, LOC100503721, LOC100505088, Lpl, Mapk3,
Mlf2, Mybpc2, Myh4, Myl1, Mylpf, Myl6, Myom2, Myoz1, Neat1, Neb, Nedd4, Neu2, Nfe2l1, Niban2, Nnat, Oaz1, Oaz1-ps, P4hb, Pdzk1ip1, Perp, Pfkm, Pgam2, Pinlyp, Pkm, Pkp1,
Pkp3, Pla2g2f, Plaat3, Plin4, Pnpla3, Por, Ppp1ca, Ppp4c, Prr9, Psap, Psors1c2, Ptma, Ptms, Pvalb, Pygm, Rab25, Rabac1, Rarres1, Retnla, Rhob, Rnh1, Rpl10, Rpl13, Rpl14-ps1, Rpl18,
Rpl27a, Rpl8, Rplp0, Rplp1, Rps10, Rps14, Rps19, Rps2, Rps3a1, Rtn2, S100a14, S100a16, S100a6, Scand1, Sdc1, Serpina3n, Serpinb11, Serpinb6a, Serpinh1, Sfn, Sh3bgrl3, Sidt2, Skint10, Slc25a4, Sprr1a,
Sqstm1, Srsf5, Tacstd2, Tcap, Tchh, Tcl1b3, Tecr, Tle5, Tmprss4, Tnnc2, Tnni2, Tnnt3, Tpi1, Tpm1, Tpm2, Tpt1, Trf, Trim29, Txnip, Ucp2, Uqcrc1, Vim, Wfdc18, Xbp1, Ybx3

Down-regulated or lower (325):
Tyrobp Gbp2b H2-T22 Cox7a2 Lgals3bp Dstn Gbp3 Myh2 Pon1 Uqcrb Psmb8 Ldhb Retn Ndufa1 Atp5mc3 Hmgn1 Jtb Nlrc5 Ly6c1 BC023105 Phf11d Itm2b Psme1 Myh1 Rpl24
Apoc1 Mndal Bud31 Klk5 Loricrin Rtraf Mt4 Tma7 Ifit1 Myot Orm1 Uba52 Mpc1 Acsl5 Col5a2 Cxcl10 Snhg8 Ifit3 LOC100044627 Isg15 Lamp2 Mrfap1 Ifit2 Gm10709 Irgm1
Ndufb10 Ndufv3 Cdh1 Selenow Psmd6 Gas5 Pmp22 Mx1 Rps18-ps6 Npl Rps27rt Gm12191 Rpl23 Mup10 Psma5 Rpl32 LOC100048552 LOC100504949 Ifi211 Rpl3 Rpl27 Rps27a Ifi44 Psme2 Hspe1
Ly6d Ccn2 Lypd5 Tgfbi Arpc2 Nckap1 Psmb9 Cyp1a1 Mt2 Magoh Akr1a1 Appl2 Gm3150 Sparc Rpl34 Hmgn2-ps1 Psmb10 Ifih1 Rnaset2b Txn1 Pnp Csta1 Irf1 Degs1 Helz2
Lyz2 Naca Npc2 Gltp Lce1c Ndufb3 Stat1 Cox5a Ccl8 H2-Ea Ccl6 Col3a1 Ctsk Sfi1 Ly6a Bpifc Snx2 Pgrmc1 Irgm2 Ifi47 Atp5f1e Rpl4 Cd274 Ms4a4c Irf7
Sat1 Aldh3a1 Gm10268 Dek Arpc3 Nfix Dynlrb1 Mgst1 Lilrb4a C1qbp Col1a2 Tmsb10 Nme2 Cisd1 Dcn Clca2 Arrdc3 Ppp1cc Plin2 Samd9l Srgn Mir22hg Atp5mf Far2 Rpl28
Lce1i Snrpe Rps26 Anxa1 Actr3 Rnf213 S100a10 Tgtp1 Myoz2 Kpna2 Shisa5 Parp9 Ifi27l2a Cox6c Wfdc17 Tmem164 Serpinb5 Oasl2 Fasn Rps8 Fnta Rpl36al Stfa3 H2az1 Anxa8
Lyz1 Capza1 LOC100505027 S100a11 Parp12 Selenop Rbm3 Pygl Anxa5 Col1a1 Cstb GM3601 Krt1 Tpm4 Rpl22 Rps25 Psma3 Rps16-ps2 Lce1a1 Tmbim6 Ifi35 Rpl35 Riok3 Rbbp7 Lgals3
GM20253 Cyp1b1 Rnase4 Rpl38 Krt15 Rpl21 Gbp10 BC100530 Arln Gm11847 Ggh Pomp Erdr1x Cryab Grn Cyp2f2 Klf4 Cox6b1 Rtp4 Cct6a Echdc1 Ifi205 Scd1 Sptssa Rps11
Ppa1 Rbms1 Serpinb3c Krt6b Park7 Ckmt2 Fth1 Gm9790 Gbp6 Lum Rpl17 Kprp Oas2 Slirp Mdh2 9630010G10Rik Rpl9 Fcgr3 Ndufs5 Lce1d Rpl36a Psma2 H2-D1 Larp4b Psmd14
Igtp Plac8 Ly6e Rpl23a Parp14 Clta Fcer1g Ifi202b Gm10269 Smpx Hint1 Morf4l1-ps1 Slfn4 Rpl17-ps10 Postn Tuba1b Pebp1 Clec2d Ifitm3 Rps17 LOC100048884 Fh1 Fa2h Cox6a1 Rpl37rt
Cyb5a Gstm2 Rplp2 Mpeg1 Sem1 Gvin1 Gbp2 Ddx3x Rps6 Il33 Usp18 Acer1 Cst3 Nmi Slco3a1 Iigp1 Klhl41 Clk1 Hacd2 Ifi203 Cox5b Tapbp BC094435 Baiap2l1 Rps6-ps4
B2m Elovl6 Oas1a Gm10335 Cyp2e1 Serping1 Timm23 H2-T23 Atp5pd Fam25a Ubc Esrp1 LOC630855 Cd1d1 Tmem131 Gbp7 Rsad2 Tent5a Sdr16c6 Acat2 Ctss Mup7 AW112010 Rpl5 Gm13430
